# ELMOD3

Organism: Homo sapiens
Source: CM4AI KOLF21J CRISPRi Gene Perturbation Atlas, Harmonizome

Up-regulated genes (240):
TSPAN13, SMIM47, DMRT2, TMPRSS6, RSPO3, NPAP1, SLC17A1, PTCD3, GRK7, PPP1R16A, BTBD19, ZNF547, TNNI1, CFAP141, ANXA9, SPMIP10, ZNF345, MEIG1, ARL14EPL, SP100, ETV7, AOC1, RANBP3L, TBC1D26, MYO16,
ZNF524, ZDHHC20, DNAAF19, OAT, GPRC5D, CERCAM, FOXE3, GREM1, FCRLB, ROBO4, DCP2, RIPPLY2, SCRT2, ERICH6B, GPHA2, MYL9, SPHKAP, TCAF1, GMFG, MAP4K1, UQCC5, SERPINB11, C6, CD8B2, MBIP,
EIF5AL1, C11orf16, MDGA1, DKK1, IL1R1, UHRF1, LRRC10B, PAICS, FLI1, ZBTB8B, TNFRSF6B, PTH, B3GNT9, RGPD1, GMNC, DCAF4, AIDA, ZBTB42, ZDBF2, SLC31A2, LIX1, ZBTB16, MAGED4, IGLL1, KHDC3L,
GPR179, GDA, CPHXL2, DDX47, TWIST1, BCO1, DGCR6, SELE, STYXL2, HAPLN4, ATP10B, GJA10, LTK, GJB2, TEX101, CCT6A, H4C14, C3orf38, TBC1D28, NFAM1, SOSTDC1, HSPD1, ADRA2A, SGO1, RSPO2,
ASMT, PDE6A, HLF, DHFR2, IGFN1, QNG1, BRSK1, SMO, SLC36A3, BCL2L10, AQP1, TRPM1, CRYGN, HCST, RAB24, TSPAN32, ARAF, RNASE9, SPATA24, MUC16, NCCRP1, ZACN, EVPLL, CA5A, CIMIP5,
MAB21L3, RIBC1, SPARC, EMCN, HPGD, DUOX2, EPO, STRIT1, VPS50, H1-10, TRPC6, TLR7, MNX1, ARRDC4, SYTL4, SLC46A1, MAEL, EQTN, DHRS9, SLC16A13, CARMIL3, MINDY3, HCRTR2, CPNE4, NUTM2A,
GPR21, TMPRSS11D, SNAI2, BFSP2, TAF4, FGF7, CPA5, DCAF12L2, FBLN7, RNF186, MRPL44, ASIC4, STARD6, SLC44A4, USH1G, TMEM132D, ZFP36L2, CCN3, CLEC19A, NKPD1, FAM120AOS, ANGPTL5, TEKTL1, KRT17, OVOL1,
SOX30, EID2B, NWD1, BRD7, MYOCOS, GPR61, LRRIQ4, SPAG6, DRC7, OR2L2, ULBP1, H3-5, DEFB109B, ELOA2, SLCO1C1, GALNT15, SPINK14, PRRX2, SNX22, RBM4B, SLCO5A1, NRN1, MAGEB3, CRYGB, WDR1,
TAT, HSPA14, CALR3, TRPM2, THBD, NPHS2, H2AC19, OR52A5, TMEM265, ITPKA, OASL, LRRC15, TAL2, RP1, C20orf204, RHAG, NOVA1, CMTM4, PDE10A, TBX15, MYBPC3, POLR1E, C8orf74, SAPCD1, NOS2,
MED13L, TOPAZ1, PAPOLB, DRC5, STAU1, RELN, PDYN, PNLIPRP3, KCNE1, TRPC5OS, GBX2, NFX1, SSR2, DLG4, ADAT3
